Organism: Homo sapiens
Source: Harmonizome dataset Tahoe Therapeutics Tahoe 100M Perturbation Atlas
Set type: drug perturbation
Association: gene-drug perturbation associations by differential expression of gene following drug perturbation
Measurement: gene expression by RNA-seq

Increased expression (100):
- AKAP12 (A-kinase anchoring protein 12)
- HSP90AB1 (heat shock protein 90 alpha family class B member 1)
- TXNRD1 (thioredoxin reductase 1)
- TPM3 (tropomyosin 3)
- TFPI2 (tissue factor pathway inhibitor 2)
- NPM1 (nucleophosmin 1)
- YBX3 (Y-box binding protein 3)
- ERRFI1 (ERBB receptor feedback inhibitor 1)
- TM4SF1 (transmembrane 4 L six family member 1)
- EEF1A1 (eukaryotic translation elongation factor 1 alpha 1)
- SYNE2 (spectrin repeat containing nuclear envelope protein 2)
- HSPA8 (heat shock protein family A (Hsp70) member 8)
- PABPC1 (poly(A) binding protein cytoplasmic 1)
- CALM2 (calmodulin 2)
- RPS8 (ribosomal protein S8)
- GOLGB1 (golgin B1)
- YBX1 (Y-box binding protein 1)
- HNRNPU (heterogeneous nuclear ribonucleoprotein U)
- EIF3A (eukaryotic translation initiation factor 3 subunit A)
- RPS12 (ribosomal protein S12)
- BZW1 (basic leucine zipper and W2 domains 1)
- ELL2 (elongation factor for RNA polymerase II 2)
- KPNA4 (karyopherin subunit alpha 4)
- RPL37A (ribosomal protein L37a)
- RPS6 (ribosomal protein S6)
- DNAJC5 (DnaJ heat shock protein family (Hsp40) member C5)
- MYH9 (myosin heavy chain 9)
- RPS2 (ribosomal protein S2)
- RPS3 (ribosomal protein S3)
- DNAJA1 (DnaJ heat shock protein family (Hsp40) member A1)
- YWHAE (tyrosine 3-monooxygenase/tryptophan 5-monooxygenase activation protein epsilon)
- KTN1 (kinectin 1)
- EEF1G (eukaryotic translation elongation factor 1 gamma)
- DST (dystonin)
- HSPA5 (heat shock protein family A (Hsp70) member 5)
- TPT1 (tumor protein, translationally-controlled 1)
- RPL37 (ribosomal protein L37)
- DCBLD2 (discoidin, CUB and LCCL domain containing 2)
- HSPA9 (heat shock protein family A (Hsp70) member 9)
- DSPP (dentin sialophosphoprotein)
- HSP90B1 (heat shock protein 90 beta family member 1)
- MKI67 (marker of proliferation Ki-67)
- RSL1D1 (ribosomal L1 domain containing 1)
- IPO7 (importin 7)
- VCP (valosin containing protein)
- ETS1 (ETS proto-oncogene 1, transcription factor)
- RPS7 (ribosomal protein S7)
- RPS27 (ribosomal protein S27)
- MARCHF4 (membrane associated ring-CH-type finger 4)
- RPL26 (ribosomal protein L26)
- GOLGA4 (golgin A4)
- NR4A3 (nuclear receptor subfamily 4 group A member 3)
- RPL3 (ribosomal protein L3)
- RPL4 (ribosomal protein L4)
- KRT18 (keratin 18)
- ITGA2 (integrin subunit alpha 2)
- UBC (ubiquitin C)
- YWHAZ (tyrosine 3-monooxygenase/tryptophan 5-monooxygenase activation protein zeta)
- HNRNPH1 (heterogeneous nuclear ribonucleoprotein H1)
- SPTBN1 (spectrin beta, non-erythrocytic 1)
- EIF4B (eukaryotic translation initiation factor 4B)
- BNIP3 (BCL2 interacting protein 3)
- HSPD1 (heat shock protein family D (Hsp60) member 1)
- STC1 (stanniocalcin 1)
- TMEM41B (transmembrane protein 41B)
- AHNAK (AHNAK nucleoprotein)
- RPS4X (ribosomal protein S4 X-linked)
- RPL31 (ribosomal protein L31)
- RPL13A (ribosomal protein L13a)
- RPS29 (ribosomal protein S29)
- RPS27A (ribosomal protein S27a)
- BNIP3L (BCL2 interacting protein 3 like)
- FUS (FUS DNA/RNA binding protein)
- BHLHE40 (basic helix-loop-helix family member e40)
- BIRC2 (baculoviral IAP repeat containing 2)
- CAVIN1 (caveolae associated protein 1)
- NAP1L1 (nucleosome assembly protein 1 like 1)
- RTN4 (reticulon 4)
- TPI1 (triosephosphate isomerase 1)
- WBP11 (WW domain binding protein 11)
- AKAP9 (A-kinase anchoring protein 9)
- HNRNPA1 (heterogeneous nuclear ribonucleoprotein A1)
- SLC2A3 (solute carrier family 2 member 3)
- TOP2B (DNA topoisomerase II beta)
- RPLP1 (ribosomal protein lateral stalk subunit P1)
- BRD2 (bromodomain containing 2)
- OGA (O-GlcNAcase)
- ASPH (aspartate beta-hydroxylase)
- NOLC1 (nucleolar and coiled-body phosphoprotein 1)
- HNRNPA2B1 (heterogeneous nuclear ribonucleoprotein A2/B1)
- EIF1 (eukaryotic translation initiation factor 1)
- ATAD2 (ATPase family AAA domain containing 2)
- CSDE1 (cold shock domain containing E1)
- RRM2 (ribonucleotide reductase regulatory subunit M2)
- PAPOLA (poly(A) polymerase alpha)
- RPS17 (ribosomal protein S17)
- SET (SET nuclear proto-oncogene)
- PRKDC (protein kinase, DNA-activated, catalytic subunit)
- KIF5B (kinesin family member 5B)
- SF3B1 (splicing factor 3b subunit 1)

Decreased expression (100):
- ITPR2 (inositol 1,4,5-trisphosphate receptor type 2)
- TMSB10 (thymosin beta 10)
- EGR1 (early growth response 1)
- ERO1A (endoplasmic reticulum oxidoreductase 1 alpha)
- TANC2 (tetratricopeptide repeat, ankyrin repeat and coiled-coil containing 2)
- IMMP2L (inner mitochondrial membrane peptidase subunit 2)
- USP34 (ubiquitin specific peptidase 34)
- POTEF (POTE ankyrin domain family member F)
- MTHFD1L (methylenetetrahydrofolate dehydrogenase (NADP+ dependent) 1 like)
- TAS2R14 (taste 2 receptor member 14)
- THSD4 (thrombospondin type 1 domain containing 4)
- NF1 (neurofibromin 1)
- ZBTB20 (zinc finger and BTB domain containing 20)
- OSMR (oncostatin M receptor)
- RAD51B (RAD51 paralog B)
- RYR3 (ryanodine receptor 3)
- SHANK2 (SH3 and multiple ankyrin repeat domains 2)
- HMGA2 (high mobility group AT-hook 2)
- ZCCHC7 (zinc finger CCHC-type containing 7)
- ZFAND3 (zinc finger AN1-type containing 3)
- IGF2 (insulin like growth factor 2)
- ATXN1 (ataxin 1)
- AFF3 (ALF transcription elongation factor 3)
- AGAP1 (ArfGAP with GTPase domain, ankyrin repeat and PH domain 1)
- PDE10A (phosphodiesterase 10A)
- KCNMA1 (potassium calcium-activated channel subfamily M alpha 1)
- GNB1 (G protein subunit beta 1)
- EGFR (epidermal growth factor receptor)
- ASH1L (ASH1 like histone lysine methyltransferase)
- PRH1 (proline rich protein HaeIII subfamily 1)
- PTK2 (protein tyrosine kinase 2)
- VIM (vimentin)
- RNF213 (ring finger protein 213)
- KDM2A (lysine demethylase 2A)
- PFN1 (profilin 1)
- EML4 (EMAP like 4)
- PHLDA1 (pleckstrin homology like domain family A member 1)
- SCD (stearoyl-CoA desaturase)
- PHLDB2 (pleckstrin homology like domain family B member 2)
- SMAD3 (SMAD family member 3)
- BSG (basigin (Ok blood group))
- RERE (arginine-glutamic acid dipeptide repeats)
- ZNF207 (zinc finger protein 207)
- ATG7 (autophagy related 7)
- POLR2A (RNA polymerase II subunit A)
- RBPJ (recombination signal binding protein for immunoglobulin kappa J region)
- FNDC3B (fibronectin type III domain containing 3B)
- PNPT1 (polyribonucleotide nucleotidyltransferase 1)
- PYGL (glycogen phosphorylase L)
- UBE2H (ubiquitin conjugating enzyme E2 H)
- TAPBP (TAP binding protein)
- NCOA7 (nuclear receptor coactivator 7)
- FMNL2 (formin like 2)
- BBX (BBX high mobility group box domain containing)
- HLA-B (major histocompatibility complex, class I, B)
- BIRC6 (baculoviral IAP repeat containing 6)
- KDM4B (lysine demethylase 4B)
- SUPT3H (SPT3 homolog, SAGA and STAGA complex component)
- RAB7A (RAB7A, member RAS oncogene family)
- IGF1R (insulin like growth factor 1 receptor)
- ACTN1 (actinin alpha 1)
- FMN1 (formin 1)
- GAPDH (glyceraldehyde-3-phosphate dehydrogenase)
- SHC1 (SHC adaptor protein 1)
- RICTOR (RPTOR independent companion of MTOR complex 2)
- BABAM2 (BRISC and BRCA1 A complex member 2)
- RSF1 (remodeling and spacing factor 1)
- PTMS (parathymosin)
- SLC4A7 (solute carrier family 4 member 7)
- FAF1 (Fas associated factor 1)
- PAN3 (poly(A) specific ribonuclease subunit PAN3)
- ZNF609 (zinc finger protein 609)
- HELZ2 (helicase with zinc finger 2)
- DENND5B (DENN domain containing 5B)
- PTPN12 (protein tyrosine phosphatase non-receptor type 12)
- SBF2 (SET binding factor 2)
- CACNA1A (calcium voltage-gated channel subunit alpha1 A)
- DENND1A (DENN domain containing 1A)
- SDK1 (sidekick cell adhesion molecule 1)
- LUC7L3 (LUC7 like 3 pre-mRNA splicing factor)
- FBXO11 (F-box protein 11)
- RSRC1 (arginine and serine rich coiled-coil 1)
- ATRX (ATRX chromatin remodeler)
- CACNA2D1 (calcium voltage-gated channel auxiliary subunit alpha2delta 1)
- UBE2V1 (ubiquitin conjugating enzyme E2 V1)
- MARCKS (myristoylated alanine rich protein kinase C substrate)
- WASF2 (WASP family member 2)
- SLC25A37 (solute carrier family 25 member 37)
- WDPCP (WD repeat containing planar cell polarity effector)
- CNOT2 (CCR4-NOT transcription complex subunit 2)
- TMEM131 (transmembrane protein 131)
- CCDC91 (coiled-coil domain containing 91)
- IFI6 (interferon alpha inducible protein 6)
- CUX1 (cut like homeobox 1)
- UBE2E2 (ubiquitin conjugating enzyme E2 E2)
- CLIP1 (CAP-Gly domain containing linker protein 1)
- MCTP1 (multiple C2 and transmembrane domain containing 1)
- BRAF (B-Raf proto-oncogene, serine/threonine kinase)
- ERC1 (ELKS/RAB6-interacting/CAST family member 1)
- ANKRD12 (ankyrin repeat domain 12)

Gene list: Pasireotide (acetate)_NCI-H23
Pasireotide (acetate) perturbation in NCI-H23 cell line (Tahoe Therapeutics)
